# AA-12-VW53_1uM

Organism: Homo sapiens
Source: Harmonizome dataset NIBR DRUG-seq U2OS MoA Box Gene Expression Profiles
Set type: drug perturbation
Association: gene-drug perturbation associations by differential expression of gene following drug perturbation
Measurement: gene expression by RNA-seq

Dose=1uM, (S)-4-(2,4-Difluoro-5-(pyrimidin-5-yl)phenyl)-4-methyl-5,6-dihydro-4H-1,3-thiazin-2-amine, BACE1 gene inhibitor targeting BACE1 (Novartis, 44251605)

Increased expression (22):
- FAU (FAU ubiquitin like and ribosomal protein S30 fusion)
- RPL36 (ribosomal protein L36)
- RPS16 (ribosomal protein S16)
- NDUFB11 (NADH:ubiquinone oxidoreductase subunit B11)
- DDTL (D-dopachrome tautomerase like)
- LAMTOR2 (late endosomal/lysosomal adaptor, MAPK and MTOR activator 2)
- LGALS1 (galectin 1)
- NAA38 (N-alpha-acetyltransferase 38, NatC auxiliary subunit)
- PTRHD1 (peptidyl-tRNA hydrolase domain containing 1)
- ELOB (elongin B)
- RPS26 (ribosomal protein S26)
- UBA52 (ubiquitin A-52 residue ribosomal protein fusion product 1)
- UQCR11 (ubiquinol-cytochrome c reductase, complex III subunit XI)
- UBC (ubiquitin C)
- MRPL52 (mitochondrial ribosomal protein L52)
- RPLP2 (ribosomal protein lateral stalk subunit P2)
- RPL13A (ribosomal protein L13a)
- C19orf33 (chromosome 19 open reading frame 33)
- IFI27L2 (interferon alpha inducible protein 27 like 2)
- RPL30 (ribosomal protein L30)
- LSM7 (LSM7 homolog, U6 small nuclear RNA and mRNA degradation associated)
- RNF181 (ring finger protein 181)

Link: https://pubchem.ncbi.nlm.nih.gov/compound/44251605
